Gene list: CRCGN012_HEPG2_24H:C12
Species: Homo sapiens
Database: Harmonizome dataset Carcinogenome Chemical Perturbation Carcinogenicity Signatures
Description: pentachlorophenol 1.23 um perturbation at 24 h in HEPG2 (Carcinogenome)
Set type: small molecule perturbation
Association: gene-small molecule perturbation associations by differential expression of gene following small molecule perturbation
Measurement: gene expression by L1000 assay

Increased expression (26):
NOTCH1, HERC6, HOXA10, CHN1, NR3C1, DENND2D, INPP4B, PLSCR1, IKZF1, AMDHD2, MYLK, NOSIP, UBQLN2, LCN2, CYCS, HOXA10-HOXA9, LPAR2, DCUN1D4, IFI44L, HDGFL3, SLC75A1, C2CD2, BACE2, MAST2, MX1,
CIAO3

Decreased expression (29):
- HERPUD1 (homocysteine inducible ER protein with ubiquitin like domain 1)
- LDHD (lactate dehydrogenase D)
- CCNB2 (cyclin B2)
- GNAS (GNAS complex locus)
- SLC35F2 (solute carrier family 35 member F2)
- MPDU1 (mannose-P-dolichol utilization defect 1)
- IFRD2 (interferon related developmental regulator 2)
- SLC7A5 (solute carrier family 7 member 5)
- PDHX (pyruvate dehydrogenase complex component X)
- DNAJA3 (DnaJ heat shock protein family (Hsp40) member A3)
- ST6GALNAC2 (ST6 N-acetylgalactosaminide alpha-2,6-sialyltransferase 2)
- ADI1 (acireductone dioxygenase 1)
- RNF25 (ring finger protein 25)
- MTA2 (metastasis associated 1 family member 2)
- HSPA4 (heat shock protein family A (Hsp70) member 4)
- NRIP1 (nuclear receptor interacting protein 1)
- NVL (nuclear VCP like)
- RFC2 (replication factor C subunit 2)
- SNX11 (sorting nexin 11)
- CNDP2 (carnosine dipeptidase 2)
- GET1 (guided entry of tail-anchored proteins factor 1)
- FBXL8 (F-box and leucine rich repeat protein 8)
- TCF15 (transcription factor 15)
- MAGI1 (membrane associated guanylate kinase, WW and PDZ domain containing 1)
- TRAIP (TRAF interacting protein)
- LYPD1 (LY6/PLAUR domain containing 1)
- USP19 (ubiquitin specific peptidase 19)
- TARBP1 (tRNA guanosine 2 -O-methyltransferase TARBP1)
- TCEA2 (transcription elongation factor A2)
